# Talampanel

Organism: Homo sapiens
Source: Enrichr library LINCS L1000 Chem Pert Consensus Sigs
Set type: genes differentially expressed after treatment with a drug or compound
Resource: https://maayanlab.cloud/sigcom-lincs/#/Download

Up-regulated or higher (246):
PTHLH, CHST15, HACD1, SUPV3L1, CCN1, BAMBI, BPI, COPS7A, AK4, TUBB2A, ZNF395, RBP1, ANXA1, CRISP3, ROBO1, MPPED2, ALDH1A3, GOLM1, TRIB2, PRKCA, KRT5, COL11A1, NBL1, LPIN1, ZFP36L2,
CD4, CEACAM8, MYL12B, NDRG1, WEE1, IGFBP3, CYB561, S100A8, SFRP4, LGALS3BP, FABP7, GALNT14, CCL5, MARCKS, IGF2BP3, PGAM1, NXN, FZD1, SERPINE2, NME4, CADPS2, FKBP10, KAT6B, B4GALT5, PGC,
ARPC1B, ALDH3A1, L1CAM, STON1, CDH19, PRTN3, AEBP1, ALOX15B, TM4SF1, SPOP, ABLIM1, IL27RA, MDH1, SCPEP1, F3, OPN3, DENND2D, CSGALNACT1, ASPN, CLU, CEBPZ, FOXG1, PDGFRL, MAL, MAFB,
GFOD1, GLUL, PCNA, SLC37A4, DNTT, RNASE2, AASS, SEC14L2, SLC39A14, PPBP, ITGAM, SLC2A10, S100A12, ATP6V0E2, AKAP12, CSNK2A2, SATB1, LRRC15, CLCA2, ARFIP2, PRG2, KIF5C, BLVRB, TPSB2, RERE,
CYP4B1, UCHL1, PLOD2, ABCG2, MSLN, RALGDS, MEIS2, LYST, NOP2, OSBPL10, PIK3CB, ERBB4, CPVL, CSRP2, LTF, ADGRE1, NR2F2, IGFBP2, RCAN1, LBP, PDE8B, FLNA, SLC2A1, PCSK5, KRT13,
PLK2, SERPINB2, VEZF1, SNCA, SLC5A6, HEBP1, NQO1, NUSAP1, GSTP1, MSMB, TNS3, PNMA2, CLC, FGF13, EFNB2, CTBP2, NR2F1, SORBS1, SLC2A5, ALAS2, COL10A1, P3H2, CRABP2, SLC2A3, KCNJ16,
GPM6B, PCYOX1L, CDK14, S100A7, GABARAPL1, CYP1B1, NPTX2, HSPA2, FKBP14, SMYD3, RARRES1, TARP, DPYSL3, CUX2, KDM3A, JMJD6, SPRED2, TYMS, ANXA2, CHMP6, SPOCK2, TPI1, HBD, GNAI1, BMP4,
ADD2, LAMA3, GAP43, CST7, C1QTNF3, GSAP, KYNU, MYT1L, FAM117A, AQP9, LCN2, TCEAL2, EGFL6, MTUS1, PDP1, FAIM, GADD45B, PEX11A, PHB2, GLOD4, COL5A1, PGD, NLGN4X, AKR1B10, OMD,
DHRS3, LOX, BABAM2, IDH1, ERBB2, PDLIM3, EFNB3, SVIL, PI3, AZU1, PFKP, ZBED2, LPAR2, SRPX, WWTR1, IDI1, GASK1B, ENO2, AKT3, RAI14, HMGCS1, RNASE3, DNAJC6, MLF2, DKK1,
RPA2, PDIA3, ECHS1, MGAM, GNAL, RPP38, OAT, DEFA4, COL4A6, PTPRZ1, CRELD2, BZW2, OSBPL1A, IKBKE, JAG1, RFC2, NUAK1, ANXA3, ALDH3B2, PRKCB, ARHGEF3

Down-regulated or lower (244):
MYO1D, IGF1R, SCGB1D2, PCSK6, ID1, CD53, CAMK2N1, CXCL3, ARMCX3, COL6A3, RASGRP3, DDAH2, SLC75A1, PSMB10, RAMP1, SCML1, KRT23, FRYL, DUSP10, CFTR, NOTCH1, TXNDC9, CEP57, EMP2, ID2,
CCL19, KCTD14, NDUFB6, CD69, CHRDL1, MYLK, LGALS4, NT5DC2, COXFA4, QKI, PDGFRA, SPRY2, TIMM9, ACOX2, COL15A1, LY75, TFPI2, MORC4, CA2, ABHD6, TMEM165, GPR183, SGCB, GPNMB, SERPING1,
HPGD, ALCAM, TFPI, FOXD1, COX17, UCP2, TMED5, ASS1, CYB5A, COL14A1, SCARB1, ADAM28, DLK1, HLA-DMB, PIK3IP1, ZNF706, P4HTM, LGR4, EIF2S3, TENT4A, IDO1, TFRC, LUM, ATG3, MTRR,
ASRGL1, G0S2, CDKN2A, MEST, PTGER4, C4BPA, FRZB, RUBCNL, MS4A1, RAP1GDS1, CD58, AMIGO2, SKP2, UGT2B17, GMFG, PFDN4, EPS8L2, SERPINA6, RWDD1, SDC2, LY96, CXCL2, KLF5, ITM2A, SERPINA5,
CEACAM5, PLEKHM1, DST, ADAMDEC1, BTBD3, CD40, DPP4, SPRR1A, LPL, RCAN2, MMP12, SCGB2A1, ASCL1, RABAC1, CRLF1, INHBB, PPARG, DCTN3, USP3, NNMT, TFF3, SNX7, TMEM33, CD248, CYP3A5,
KRT8, HERPUD1, CPM, ACAN, PLCB1, RNASE6, SGPP1, FRG1, MUC4, EREG, ADIRF, CCT5, MMP3, SERPINA1, HLA-DQB1, TOX3, NPY1R, PLAC8, DCPH1, GSTM3, GREM1, MAMLD1, HAL, PLIN2, SPP1,
PSAT1, RBBP8, CDC25B, UBE2J1, TFF1, MGLL, AGT, ITGA4, ARHGEF40, PAQR3, ADGRG2, RAPGEF5, KIAA0040, GABRE, GRB7, CHI3L1, ATP10B, LEPROTL1, NDRG2, SLC26A2, STAP2, CLDN3, LAMP3, SRGN, CLEC3B,
CTSS, CA12, MMP2, ENPP2, HLA-DOB, MS4A4A, NT5E, PTS, CLIC5, PTPRC, SLC6A14, DBI, TCIM, C2CD2, CANT1, SLC4A7, CD14, ELF3, BTG2, TPD52L1, GCH1, PLCB4, CRABP1, RAB4A, ETS2,
CTSH, IRS1, LAP3, SLC39A8, CDC20, PROM1, DAD1, MUC5B, CEACAM6, NOX1, PCK2, MAB21L2, SPRY1, PLEKHJ1, EPS8, S100P, CD52, HGF, SAMSN1, NDP, RAB25, CXCL11, ATP2A2, CD79A, CPB1,
MAPKAPK2, JCHAIN, PLAAT3, CXCL9, CST1, FTH1, CYTIP, UCHL3, SLC38A2, LIMS1, PLA2G2A, SLC39A6, FERMT1, ZBTB20, DNASE1L3, NDUFB2, GPSM2, FABP4, ZNF331
